Organism: Mus musculus
Source: Enrichr library RummaGEO DrugPerturbations 2025
Set type: genes differentially expressed after treatment with a drug or compound
Resource: https://rummageo.com/

Up-regulated or higher (565):
Abhd5, Abi2, Acaca, Acly, Acss3, Acy3, Adamts12, Adamts16, Adamts7, Adcy7, Add2, Adgrb2, Adgrd1, Adgrg1, Ajap1, Ak1, Ak4, Akap10, Akap9, Akt2, Alad, Alg10, Alms1, Anapc4, Angptl7,
Ank, Ankrd28, Ankrd37, Ano4, Apoc1, Arcn1, Arfgef3, Arfip1, Arhgap5, Arid4b, Arl14ep, Asphd2, Asxl2, Atl3, Atm, Atosa, Atp11c, Atp13a3, Atp1b1, Atp6v0a4, Atp6v1c2, Atp7b, Atp8b1, Atrx, Avl9,
Bckdha, Bclaf1, Bdp1, Bicc1, Birc6, Bltp1, Bltp3b, Bmf, Bmp1, Bmp2, Bmper, Brd7, Brinp1, Brwd3, Cab39l, Cacng4, Camk2d, Carf, Cask, Casp9, Ccdc80, Ccn4, Ccnq, Ccp110, Cd248,
Cd34, Cdc42ep3, Cdc50a, Cdcp2, Cdk7, Cdkn2b, Celf4, Cep89, Cfap97, Chrac1, Cilp2, Clip3, Clmn, Cnot6l, Cntln, Col11a1, Col15a1, Col5a2, Col8a1, Copg1, Cpne3, Cpne8, Cps1, Cracdl, Cracr2a,
Crb2, Creb3l2, Crispld1, Csnk1a1, Ctdspl2, Cthrc1, Ctnnal1, Ctsh, Cul5, Cul7, Cux1, Cygb, Dbp, Dbt, Dchs2, Ddit4l, Dgki, Dlg3, Dmxl1, Dnajc1, Dnajc6, Dock7, Gpt, Dppa3, Dpy19l4,
Dsel, Dusp29, Dusp4, Dym, Dync2h1, Ecpas, Eda2r, Edrf1, Eef2, Eftud2, Ehhadh, Elapor2, Enpp1, Epdr1, Ephb2, Epop, Eppk1, Epo, Erbb3, Etv4, Etv5, Exoc3l2, F2r, Fam184a, Fam199x,
Fan1, Fancm, Fbxl20, FCGR1A, Fetub, Fgf2, Fgfr1, fh, Fhl2, Fkbp10, Fkbp11, Fn1, Fndc10, Fndc3b, Foxo6, Frzb, Fzd1, Gal3st1, Gata6, Gc, Gcnt4, Gdf6, Gdpgp1, Gjb4, Gli3,
Gmps, Gng8, Gnpat, Golm1, Got2, Gpc1, Gpr135, Gprc5c, Gprin3, Gpt2, Grb7, Greb1l, Grem1, Grhpr, Grk1, Grpel2, Guca2a, Gys1, Gzf1, H6pd, Hacd2, Hadh, Hbp1, Hc, Hcrtr1,
Hectd1, Hhipl1, Hnf1b, Hnmt, Hook1, Hsd17b10, Htr6, Iah1, Idh2, Ift70b, Igbp1, Igdcc4, Iglon5, Igsf3, Ildr2, Rif1, Insyn1, Ints4, Ints6l, Ip6k2, Ipo13, Irx3, Islr, Itga9, Itgav,
Itgb5, Itm2a, Itpr3, Jmjd1c, Jrk, Kalrn, Kcnb2, Kcnk1, Kcnq3, Kctd17, Kdelr3, Kdm3a, Kdm5a, Kdm7a, Kiss1, Klc3, Klhdc2, Klhl11, Klhl24, Kxd1, Lama2, Lamb3, Lamc3, Las1l, Lcor,
Lgr5, Lhfpl1, Lin7a, Lmbrd2, Loxl1, Loxl3, Lpar4, Lpcat1, Lrig3, Lrp2, Lrp2bp, Lrrc40, Lrrk2, Lrrn2, Lrrn4cl, Ltbp3, Lum, Lysmd4, Lzts2, Macrod1, Map3k2, Mapk8ip1, Marchf7, Pcm1, Mbnl3,
Mdfic, Meiosin, Mesp1, Metap1d, Mettl18, Mfap5, Mga, Mgp, Mib1, Mims1, Minar1, Mios, Atr, Mmp10, Mmp2, Mpg, Mrps16, Mtch1, Mthfd1l, Mtmr11, Muc1, Mycbp2, Mycn, Myef2, Naaladl2,
Nap1l1, Napsa, Narf, Ncam1, Ncor2, Ndufv2, Nectin4, Nexmif, Nf1, Nfasc, Nfx1, Ngef, Nipbl, Nkd2, Noct, Nos2, Npat, Npepl1, Nr1d2, Nrip1, Nudt4, Oaf, Ogdhl, Oplah, Oprl1,
Osgepl1, P2ry1, Pak6, Paox, Pappa, Pard3, Pars2, Paxip1, Pbrm1, Pcyox1, Pde10a, Pde1a, Pde4c, Pdgfc, Pdhx, Pdk1, Pdk3, Pdpr, Pdzrn3, Pecr, Per3, Pfkfb2, Pgm3, Pheta1, Phf3,
Pi4k2b, Pias2, Piga, Pigc, Pign, Pigq, Pik3c2a, Pik3r2, Pip5k1b, Piwil4, Pkm, Pla2g12a, Pla2g1b, Pld6, Plekha6, Pmepa1, Pmm1, Polr2e, Rbp7, Ppp4r3b, Prdm5, Prr36, Prrg3, Prrx2, Ptbp2,
Ptgr3, Ptn, Ptpn3, Pxylp1, Rab34, Rab3c, Ralgapa2, Ranbp2, Rap1gap, Rapgef6, Rasd2, Rb1cc1, Rbm26, Rbp1, Relch, Retsat, Rev1, Rgs4, Rgs5, Rictor, Rlf, Rmdn2, Rmnd5a, Rnd3, Rnf170,
Rnf43, Rnf5, Rnft1, Robo2, Ror2, Ror1, Rpf1, Rpl10, Rpl14, Rpl17, Rpl18a, Rpl21, Rpl24, Rprm, Rps19, Rps21, Rps25, Rsf1, Runx1, S100g, Samtor, Sanbr, Scaf11, Scai, Sccpdh, Scn1b,
Sdk2, Secisbp2l, Serinc2, Serpine2, Serpinf1, Serpini1, Sertad4, Setx, Sfrp1, Sfta2, Sftpc, Sgpp2, Sgsm1, Shc2, Shroom1, Siva1, Slc12a2, Slc16a4, Slc16a7, Slc17a2, Slc20a2, Slc22a15, Slc25a10, Slc26a9, Slc2a5,
Slc31a1, Slc38a6, Slc41a1, Slc4a7, Smad5, Smg1, Smtnl2, Snapc3, Snw1, Snx24, Snx9, Sox9, Sp7, Sparcl1, Spg11, Spmip4, Spopl, Spred1, Srek1, Ssu2, St7, Stag2, Stk39, Stra6, Swt1,
Sytl5, Tab1, Tab3, Tanc2, Tango6, Tars3, Tasor2, Tbc1d8b, Tbx18, Tceal8, Tceanc, Me1, Tet2, Tfap4, Tfcp2l1, Tgfb3, Tgm5, Th, Thbs2, Tkfc, Tlcd4, Tmem116, Tmem132d, Tmem213, Tmem245,
Tnc, Tnfrsf21, Tnpo1, Tpbg, Tpi1, Tpp2, Tpr, Trim9, Trio, Trip11, Tro, Trpm7, Trpt1, Tspan4, Tspyl5, Tssk6, Ttc3, Tuba8, Tvp23a, Twist1, Ubr1, Ubr5, Ubtd2, Uggt2, Unc13c,
Unc5b, Uprt, Usp34, Usp8, Usp9x, Vars2, Vat1l, Vcan, Vdr, Vps13a, Vps13b, Vsig2, Vwa1, Wdfy1, Whrn, Wipf3, Wnt11, Wwox, Xkr7, Xrcc6, Xrn2, Ybx3, Yipf3, Ythdf3, Zbtb26,
Zbtb37, Zbtb47, Zbtb7c, Zfp148, Zfp207, Zfp322a, Zfp638, Zfp654, Zfp687, Zfx, Zkscan17, Zkscan8, ZNF292, ZNF395

Down-regulated or lower (522):
Brd9, Nkg7, Swap70, Gpc5, Pnp, Armcx1, Xpnpep2, Hdc, Prex1, Tppp3, Vsir, Galnt16, Clec4g, Saxo5, Cma1, Fam110a, Rap1b, Ccdc24, Rassf5, Bmp6, Dnai3, Rbm38, Sele, Mgat1, Gmfg,
Pnpla6, Saraf, Flt3l, Erc2, Gnai2, Trat1, Prmt2, Abi1, Trim10, Cish, Ccdc92, Sfi1, Pag1, Mindy3, Grin2c, Ripor2, Marchf2, Chtop, Tent5c, Cldn5, Ptp4a2, Klhl18, Plxna1, Rad9a, Slc4a1,
Fli1, Tymp, Ube2o, Ddx55, Dntt, Creld1, Stum, Avil, Ptgdr, Arrdc4, Bloc1s6, Suox, Klhdc8b, Cd3e, Notch4, Minar2, Prkd2, Dok4, Rasgef1a, Nfatc1, Muc5b, Actr1a, Leprotl1, Ednrb, Cdc42se2,
Sell, Vps4a, Haao, Gja5, Ripply3, Vsnl1, Sh3tc1, Foxf1, Traf5, Rptn, Ca4, Skap1, Traf3ip3, Calm1, Pfkfb3, Eaf1, Msn, Prss23, Zfp366, Myocd, Slc39a8, Cd79a, Capsl, Mmp9, Slco4a1,
Arap3, Rmc1, S100a9, Spta1, Exoc3l, Ist1, Dedd, Tbc1d9b, Grap2, Anks1, Arsa, Amph, Npr3, Mapk14, Amotl2, Crtam, Smad6, Zcrb1, Slc6a13, Dll4, Taf7, Blk, Anxa3, Snx11, Mras,
Tat, Idnk, Psd2, Lrrc8b, Ccdc117, Gimap1, Bst2, Map3k7cl, Pced1b, Crlf3, Ikzf3, Diras2, Gtpbp2, Utp11, Tapbp, Dlgap4, Ccn5, Zfp319, Kctd20, Ipcef1, Fam241a, Tmem229b, Ptpre, Tmem278, Jund,
Cenatac, Tecpr1, Sptssa, Flna, Lrrc31, Mettl24, Il6st, Armc6, Coro1c, Slc12a7, Cops8, Tle4, Bpifa2, Rcan1, Gnrhr, Sc5d, Ap1s3, Gatad2a, Rara, Il12rb2, Sirt7, Cacna1e, Rigi, Ms4a2, Cpap,
Stx7, Tpst2, Tnfrsf13c, Slc16a9, Rprml, Armcx4, Tmem252, Sidt1, Scn11a, Med28, Aph1a, Dgkz, Stat5b, Cadm3, Ehd1, CYP4F22, Kcnk5, Trappc6b, Aatk, Lrpap1, Septin1, Atp2b1, Trim35, Nrarp, Gnb1,
Tmcc2, Wsb1, Cnot8, Fyn, Slurp1, Becn1, Prss12, Rab37, Elmo1, Rgs18, Apln, Rhoa, Slc18a2, Commd10, Tcfl5, Tacstd2, Arhgef1, Pcdha6, Fmnl2, Cd247, Znrf1, Sh3bp5, Tmc8, Mppe1, Robo4,
Pim3, Arl15, Tmeff2, Agpat4, Mfng, Arl2bp, Klrk1, Sla2, Fam78a, Bsdc1, Snn, Vapb, Chst7, Tnfsf13b, Rasgrp4, Il18r1, Il2rb, Fam220a, Insl3, Rgl2, Arhgef7, Cyfip2, Arhgap4, Itgb7, Klf8,
Cd27, Has1, Cdkn2d, Atp1b3, Arhgef18, Nlrp12, Adam11, Gfod2, Stk17b, Tuba1a, Tagln2, Bace2, Btbd10, Procr, Tspan13, Lyn, Ikzf4, Itpripl1, Hepacam2, Endod1, Gas2l2, Pkn1, Spindoc, Clba1, Lysmd2,
Cbfa2t3, Ppp2r5b, P2rx7, Ankrd1, Arid3b, Samhd1, Mcl1, Lrrc8d, Ttll3, Cdkl2, Clk3, Anxa5, Hnrnph2, Ttc29, Acsm1, Elf4, Dnah1, Arhgap45, Antxr2, Plac8, Ackr3, Mon1a, Gzma, Tcf7, Pdpn,
Dalrd3, Snx3, Lst1, Tmem151a, Mycbpap, Tbkbp1, Rgs9, Cdc42bpb, Slc1a3, Fam3b, Sema4c, Slc27a3, Bcl6b, Plekha3, Nin, Serpinc1, Plxnc1, Esr2, Grk2, Mcam, Cd101, Gas2l1, Ccdc60, Paqr9, Cdr2,
Ucn, Ensa, Neurl3, Slc3a2, Smim26, Gabrb2, Adgre5, Zfyve28, Slc25a37, Fam151a, Atg16l1, Plekhm3, Themis, Slc24a3, Cacna1i, Cd19, Krt19, P2rx1, Csk, Cxcr5, Bnc1, Ocel1, B3gnt5, Nucb1, Slc6a2,
Gkap1, Lhcgr, Jdp2, Id1, Gna14, Csf3r, Gabarapl2, Fam107b, Entr1, Prkx, Shank1, Ccndbp1, Ctsw, Tmem9b, Rnd1, Izumo1, Trim8, Rasgrp2, Rap1a, Mob3c, Mospd2, Stxbp6, Homer3, Loxl4, Kit,
Itga3, Ap3m2, Bicd2, Dnah8, Fastkd5, Cd244a, Frmpd1, Cd40lg, Tmem40, Fbxw7, Vegfa, Tspan7, Gng2, Stap1, Trp53inp2, Igfbp2, Dll1, Hnrnpdl, Tax1bp1, Crem, Cmpk2, Pgm1, Exoc3l4, Rap1gap2, Gdf2,
Itk, Plvap, ZNF180, Ppp2r1b, Dpp6, Npy1r, Tpm3, Cdc42, Plekha1, Zdhhc18, Coch, Nfe2, Ppp1r9b, Tspan17, Akirin1, ZNF831, Chrdl1, Inka1, Lrrc4b, Abhd3, Msh5, Trim40, Cxcr2, Spon2, Grip1,
Rnf215, Gngt2, Siah2, Rela, Lnx1, Twist2, Ralgps2, Sh3glb2, Hapln3, Atp6v0a2, Kif21b, Cdc42ep2, Tmem196, Ino80e, Nat8l, Taf4, Fcmr, Polr2c, Prdm8, Prf1, Slc38a1, Hmgcs1, Anapc2, Prkce, Stx11,
Prickle2, Fam43a, Coro7, Pcdh1, Ank2, Alpl, Gcnt2, Klhl32, Acap1, Isg20, Trim16, Tmem100, Zfp367, Ccl5, Scube3, Dnaaf6, Pxn, Map7d1, Acer1, Gga3, Myadm, S1pr5, Lyve1, Psma1, Prr14,
Rspo1, Sipa1, Klhl5, Cnn1, Tyk2, Itgal, Eng, Bank1, Ephx4, Avpr2, Slc22a3, Cant1, Zup1, Nr1h2, Nol4l, Myzap, Tnfsf10, Pdcd7, Tnfrsf14, Npas2, Anapc11, Zdhhc14, Ackr5, Cemip2, Rhog,
Gna13, Spns2, Lrrc75b, Madd, Tbc1d10c, Acta2, Rnf7, Crkl, Rbm28, Mocs2, S100a8, Pax5, Pnkd, Cldn23, Ppt2, Itga4, Atg16l2, Myb, Slc22a2, Fasl, Unc13d, Plxnd1

Gene set: GSE199034 1 V 2 PIRFENIDONE MOUSE
Study: GSE199034
